Set: Mavorixafor
Species: Homo sapiens
Database: Harmonizome dataset DeepCoverMOA Drug Mechanisms of Action
Link: https://pubchem.ncbi.nlm.nih.gov/compound/11256587
Set type: drug perturbation
Association: gene-small molecule associations by differential expression of gene following small molecule perturbation
Measurement: protein expression by mass spectrometry

High expression (99):
NDFIP1, HAS3, MT2A, NCOA4, CPA4, HIF1A, CECR2, TSPAN3, LAPTM4A, IREB2, ITM2C, CD63, DLST, H2AC21, APOB, SLC38A10, SOX13, IFITM3, KDM3A, WNT16, TMEM59, RCAN3, PXN, SDCBP, P4HA1,
MSRB2, LOXL2, TNFSF9, SLC38A2, ALDH1A3, MPZL2, CLCN7, ADGRF1, NDFIP2, P2RX4, HIVEP2, SEMA7A, ALDH1A1, PDK1, LRP10, RRM2, PARP16, COL12A1, SPRED2, FGFBP1, PTP4A2, NBR1, FDFT1, XBP1, MGAT4B,
C2CD4C, ALDOC, GDA, ATXN7L2, VSIR, TAX1BP1, LIMCH1, FGFR2, GALNS, DUOX1, PLCB4, BLZF1, SMTN, TNS4, TNFRSF6B, GLI2, DXO, TM7SF2, PMPCA, MGAT1, EEF2, TCOF1, CDK10, ELF3, EGFR,
PTTG1IP, DCBLD1, TK1, DST, EXT1, SNTB1, CCNA1, EPB41L1, SLC17A5, NOTCH3, SCD, PCDH1, SERINC3, SLC2A1, PIP, PDE9A, KMT2C, RNF130, ELK3, ARL4D, ARFGAP3, B4GALT5, E2F7, ARL4C

Low expression (99):
- NTHL1 (nth like DNA glycosylase 1)
- MUTYH (mutY DNA glycosylase)
- MOCS1 (molybdenum cofactor synthesis 1)
- STON2 (stonin 2)
- QSOX2 (quiescin sulfhydryl oxidase 2)
- IQCE (IQ motif containing E)
- METTL17 (methyltransferase like 17)
- SDHB (succinate dehydrogenase complex iron sulfur subunit B)
- FECH (ferrochelatase)
- PPAT (phosphoribosyl pyrophosphate amidotransferase)
- DDX12P (DEAD/H-box helicase 12, pseudogene)
- CIAO3 (cytosolic iron-sulfur assembly component 3)
- DDX11 (DEAD/H-box helicase 11)
- TOR3A (torsin family 3 member A)
- ELP3 (elongator acetyltransferase complex subunit 3)
- CHID1 (chitinase domain containing 1)
- TWSG1 (twisted gastrulation BMP signaling modulator 1)
- TTLL4 (tubulin tyrosine ligase like 4)
- PTPRB (protein tyrosine phosphatase receptor type B)
- ZNF624 (zinc finger protein 624)
- POLE (DNA polymerase epsilon, catalytic subunit)
- PRIM2 (DNA primase subunit 2)
- NDUFA7 (NADH:ubiquinone oxidoreductase subunit A7)
- MAK16 (MAK16 homolog)
- SMPD1 (sphingomyelin phosphodiesterase 1)
- POLD1 (DNA polymerase delta 1, catalytic subunit)
- SIL1 (SIL1 nucleotide exchange factor)
- KMT2B (lysine methyltransferase 2B)
- SLC25A37 (solute carrier family 25 member 37)
- WHR1 (winged helix repair factor 1)
- FDX1 (ferredoxin 1)
- SAMD12 (sterile alpha motif domain containing 12)
- NDUFS4 (NADH:ubiquinone oxidoreductase subunit S4)
- MT-ND1 (mitochondrially encoded NADH dehydrogenase 1)
- ZNF729 (zinc finger protein 729)
- USPL1 (ubiquitin specific peptidase like 1)
- JPT1 (Jupiter microtubule associated homolog 1)
- ABCC9 (ATP binding cassette subfamily C member 9)
- NDUFS1 (NADH:ubiquinone oxidoreductase core subunit S1)
- ASAH1 (N-acylsphingosine amidohydrolase 1)
- DPH1 (diphthamide biosynthesis 1)
- SDHC (succinate dehydrogenase complex subunit C)
- YY1AP1 (YY1 associated protein 1)
- NDUFS7 (NADH:ubiquinone oxidoreductase core subunit S7)
- DUS4L (dihydrouridine synthase 4 like)
- NAAA (N-acylethanolamine acid amidase)
- NDUFA12 (NADH:ubiquinone oxidoreductase subunit A12)
- PBX3 (PBX homeobox 3)
- NDUFA2 (NADH:ubiquinone oxidoreductase subunit A2)
- HMGCR (3-hydroxy-3-methylglutaryl-CoA reductase)
- ENPP4 (ectonucleotide pyrophosphatase/phosphodiesterase 4)
- NDUFS8 (NADH:ubiquinone oxidoreductase core subunit S8)
- TBX3 (T-box transcription factor 3)
- MMP15 (matrix metallopeptidase 15)
- NDUFV2 (NADH:ubiquinone oxidoreductase core subunit V2)
- CISD1 (CDGSH iron sulfur domain 1)
- ZNF431 (zinc finger protein 431)
- KRTCAP3 (keratinocyte associated protein 3)
- DOLK (dolichol kinase)
- APOBEC3G (apolipoprotein B mRNA editing enzyme catalytic subunit 3G)
- SLC67A1 (solute carrier family 67 member 1)
- CKM (creatine kinase, M-type)
- POFUT4 (protein O-fucosyltransferase 4)
- LIAS (lipoic acid synthetase)
- POLR3F (RNA polymerase III subunit F)
- NDUFV1 (NADH:ubiquinone oxidoreductase core subunit V1)
- H1-6 (H1.6 linker histone, cluster member)
- POLE2 (DNA polymerase epsilon 2, accessory subunit)
- TOR2A (torsin family 2 member A)
- ZNF623 (zinc finger protein 623)
- ZNF787 (zinc finger protein 787)
- UBXN2A (UBX domain protein 2A)
- MRPS18A (mitochondrial ribosomal protein S18A)
- ZNF584 (zinc finger protein 584)
- TYW1 (tRNA-yW synthesizing protein 1 homolog)
- CPN1 (carboxypeptidase N subunit 1)
- CDPF1 (cysteine rich DPF motif domain containing 1)
- ZNF250 (zinc finger protein 250)
- RTEL1 (regulator of telomere elongation helicase 1)
- SCNM1 (sodium channel modifier 1)
- FURIN (furin, paired basic amino acid cleaving enzyme)
- ASIC1 (acid sensing ion channel subunit 1)
- PDCD5 (programmed cell death 5)
- SDE2 (spliceosome associated SDE2)
- CCN3 (cellular communication network factor 3)
- TFAP2E (transcription factor AP-2 epsilon)
- GABPB2 (GA binding protein transcription factor subunit beta 2)
- AHR (aryl hydrocarbon receptor)
- PLEKHG4 (pleckstrin homology and RhoGEF domain containing G4)
- POLD2 (DNA polymerase delta 2, accessory subunit)
- FAT4 (FAT atypical cadherin 4)
- KMT2E (lysine methyltransferase 2E (inactive))
- ELP2 (elongator acetyltransferase complex subunit 2)
- TMEM128 (transmembrane protein 128)
- ZNF57 (zinc finger protein 57)
- MRPS18C (mitochondrial ribosomal protein S18C)
- NDUFA13 (NADH:ubiquinone oxidoreductase subunit A13)
- SLC19A2 (solute carrier family 19 member 2)
- ABCE1 (ATP binding cassette subfamily E member 1)
